Organism: Homo sapiens
Source: Harmonizome dataset Tahoe Therapeutics Tahoe 100M Perturbation Atlas
Set type: drug perturbation
Association: gene-drug perturbation associations by differential expression of gene following drug perturbation
Measurement: gene expression by RNA-seq

Increased expression (100):
- GAPDH (glyceraldehyde-3-phosphate dehydrogenase)
- HSP90AB1 (heat shock protein 90 alpha family class B member 1)
- EEF2 (eukaryotic translation elongation factor 2)
- VIM (vimentin)
- RPL37 (ribosomal protein L37)
- RPS8 (ribosomal protein S8)
- RPLP0 (ribosomal protein lateral stalk subunit P0)
- RPS12 (ribosomal protein S12)
- NPM1 (nucleophosmin 1)
- RPS3 (ribosomal protein S3)
- PCBP2 (poly(rC) binding protein 2)
- TPI1 (triosephosphate isomerase 1)
- RPL11 (ribosomal protein L11)
- RPL12 (ribosomal protein L12)
- RPS6 (ribosomal protein S6)
- CSDE1 (cold shock domain containing E1)
- RPS21 (ribosomal protein S21)
- RPL35A (ribosomal protein L35a)
- RPL37A (ribosomal protein L37a)
- ZNF292 (zinc finger protein 292)
- RPL26 (ribosomal protein L26)
- RACK1 (receptor for activated C kinase 1)
- POTEF (POTE ankyrin domain family member F)
- EEF1G (eukaryotic translation elongation factor 1 gamma)
- RPS2 (ribosomal protein S2)
- RPS17 (ribosomal protein S17)
- TMBIM6 (transmembrane BAX inhibitor motif containing 6)
- EIF1 (eukaryotic translation initiation factor 1)
- GOLGB1 (golgin B1)
- TMSB10 (thymosin beta 10)
- GOLGA4 (golgin A4)
- COPA (coat protein complex I subunit alpha)
- YBX1 (Y-box binding protein 1)
- RPL5 (ribosomal protein L5)
- RPS27 (ribosomal protein S27)
- LDHB (lactate dehydrogenase B)
- HSP90B1 (heat shock protein 90 beta family member 1)
- RPL9 (ribosomal protein L9)
- GARS1 (glycyl-tRNA synthetase 1)
- CAMTA1 (calmodulin binding transcription activator 1)
- RPLP2 (ribosomal protein lateral stalk subunit P2)
- HSP90AA1 (heat shock protein 90 alpha family class A member 1)
- RAB6A (RAB6A, member RAS oncogene family)
- RPS27A (ribosomal protein S27a)
- UBC (ubiquitin C)
- RLF (RLF zinc finger)
- RPS29 (ribosomal protein S29)
- FTH1 (ferritin heavy chain 1)
- RPL27 (ribosomal protein L27)
- GFPT1 (glutamine--fructose-6-phosphate transaminase 1)
- RPS14 (ribosomal protein S14)
- RPL34 (ribosomal protein L34)
- KIF5B (kinesin family member 5B)
- TAX1BP1 (Tax1 binding protein 1)
- TPM2 (tropomyosin 2)
- SLC2A3 (solute carrier family 2 member 3)
- RPL36 (ribosomal protein L36)
- RPS13 (ribosomal protein S13)
- BNIP3L (BCL2 interacting protein 3 like)
- CBX3 (chromobox 3)
- HDGF (heparin binding growth factor)
- NUCKS1 (nuclear casein kinase and cyclin dependent kinase substrate 1)
- EIF3E (eukaryotic translation initiation factor 3 subunit E)
- MYO6 (myosin VI)
- SET (SET nuclear proto-oncogene)
- RPS19 (ribosomal protein S19)
- ATP5F1E (ATP synthase F1 subunit epsilon)
- CBFA2T2 (CBFA2/RUNX1 partner transcriptional co-repressor 2)
- ENO1 (enolase 1)
- RPLP1 (ribosomal protein lateral stalk subunit P1)
- SERINC3 (serine incorporator 3)
- NACA (nascent polypeptide associated complex subunit alpha)
- TOP2A (DNA topoisomerase II alpha)
- TOMM20 (translocase of outer mitochondrial membrane 20)
- RPS23 (ribosomal protein S23)
- KMT2E (lysine methyltransferase 2E (inactive))
- PTMS (parathymosin)
- KMT2C (lysine methyltransferase 2C)
- DSTN (destrin, actin depolymerizing factor)
- PSMA7 (proteasome 20S subunit alpha 7)
- OSBPL8 (oxysterol binding protein like 8)
- SERBP1 (SERPINE1 mRNA binding protein 1)
- RPS4X (ribosomal protein S4 X-linked)
- CTNNA1 (catenin alpha 1)
- SSR3 (signal sequence receptor subunit 3)
- TPM3 (tropomyosin 3)
- DNAJC21 (DnaJ heat shock protein family (Hsp40) member C21)
- RPL28 (ribosomal protein L28)
- NAP1L1 (nucleosome assembly protein 1 like 1)
- ZCCHC7 (zinc finger CCHC-type containing 7)
- UACA (uveal autoantigen with coiled-coil domains and ankyrin repeats)
- PFN1 (profilin 1)
- EPRS1 (glutamyl-prolyl-tRNA synthetase 1)
- SRP54 (signal recognition particle 54)
- RB1CC1 (RB1 inducible coiled-coil 1)
- P4HB (prolyl 4-hydroxylase subunit beta)
- UAP1 (UDP-N-acetylglucosamine pyrophosphorylase 1)
- KDM7A (lysine demethylase 7A)
- SCAF11 (SR-related CTD associated factor 11)
- EIF3A (eukaryotic translation initiation factor 3 subunit A)

Decreased expression (100):
- GRAMD1B (GRAM domain containing 1B)
- THSD4 (thrombospondin type 1 domain containing 4)
- AKAP12 (A-kinase anchoring protein 12)
- IGF1R (insulin like growth factor 1 receptor)
- YBX3 (Y-box binding protein 3)
- PDE10A (phosphodiesterase 10A)
- OSMR (oncostatin M receptor)
- IMMP2L (inner mitochondrial membrane peptidase subunit 2)
- NABP1 (nucleic acid binding protein 1)
- CSGALNACT1 (chondroitin sulfate N-acetylgalactosaminyltransferase 1)
- HNRNPA2B1 (heterogeneous nuclear ribonucleoprotein A2/B1)
- MTHFD1L (methylenetetrahydrofolate dehydrogenase (NADP+ dependent) 1 like)
- RAD51B (RAD51 paralog B)
- HERC4 (HECT and RLD domain containing E3 ubiquitin protein ligase 4)
- AGAP1 (ArfGAP with GTPase domain, ankyrin repeat and PH domain 1)
- ITPR2 (inositol 1,4,5-trisphosphate receptor type 2)
- SMURF2 (SMAD specific E3 ubiquitin protein ligase 2)
- TAS2R14 (taste 2 receptor member 14)
- VCL (vinculin)
- EXT1 (exostosin glycosyltransferase 1)
- HMGA2 (high mobility group AT-hook 2)
- RIMS2 (regulating synaptic membrane exocytosis 2)
- STAT1 (signal transducer and activator of transcription 1)
- EIF4G3 (eukaryotic translation initiation factor 4 gamma 3)
- TFPI2 (tissue factor pathway inhibitor 2)
- PPP6R3 (protein phosphatase 6 regulatory subunit 3)
- SEMA3C (semaphorin 3C)
- PHLDB2 (pleckstrin homology like domain family B member 2)
- EML4 (EMAP like 4)
- RNF213 (ring finger protein 213)
- ELL2 (elongation factor for RNA polymerase II 2)
- DOCK5 (dedicator of cytokinesis 5)
- EIF2AK2 (eukaryotic translation initiation factor 2 alpha kinase 2)
- PARP14 (poly(ADP-ribose) polymerase family member 14)
- ZSWIM6 (zinc finger SWIM-type containing 6)
- AHNAK (AHNAK nucleoprotein)
- PITPNC1 (phosphatidylinositol transfer protein cytoplasmic 1)
- EXOC4 (exocyst complex component 4)
- GNB1 (G protein subunit beta 1)
- NF1 (neurofibromin 1)
- FUS (FUS DNA/RNA binding protein)
- PDE4D (phosphodiesterase 4D)
- ACTG1 (actin gamma 1)
- NFE2L2 (NFE2 like bZIP transcription factor 2)
- ATP11A (ATPase phospholipid transporting 11A)
- DNAH14 (dynein axonemal heavy chain 14)
- USP34 (ubiquitin specific peptidase 34)
- ASAP1 (ArfGAP with SH3 domain, ankyrin repeat and PH domain 1)
- ATRX (ATRX chromatin remodeler)
- ATXN1 (ataxin 1)
- ITGB1 (integrin subunit beta 1)
- STAT3 (signal transducer and activator of transcription 3)
- MCL1 (MCL1 apoptosis regulator, BCL2 family member)
- PRKDC (protein kinase, DNA-activated, catalytic subunit)
- PTPN12 (protein tyrosine phosphatase non-receptor type 12)
- PNPT1 (polyribonucleotide nucleotidyltransferase 1)
- RRM2 (ribonucleotide reductase regulatory subunit M2)
- KPNA4 (karyopherin subunit alpha 4)
- DDX5 (DEAD-box helicase 5)
- ATP1B3 (ATPase Na+/K+ transporting subunit beta 3)
- AEBP2 (AE binding protein 2)
- NCOA7 (nuclear receptor coactivator 7)
- WWOX (WW domain containing oxidoreductase)
- FMNL2 (formin like 2)
- E2F3 (E2F transcription factor 3)
- EHBP1 (EH domain binding protein 1)
- TANC2 (tetratricopeptide repeat, ankyrin repeat and coiled-coil containing 2)
- SPIDR (scaffold protein involved in DNA repair)
- NCOR1 (nuclear receptor corepressor 1)
- FBXO11 (F-box protein 11)
- PRH1 (proline rich protein HaeIII subfamily 1)
- PTPRN2 (protein tyrosine phosphatase receptor type N2)
- POLR2A (RNA polymerase II subunit A)
- CTTN (cortactin)
- AGO2 (argonaute RISC catalytic component 2)
- YAP1 (Yes1 associated transcriptional regulator)
- TFPI (tissue factor pathway inhibitor)
- CMIP (c-Maf inducing protein)
- ATG7 (autophagy related 7)
- ITGA2 (integrin subunit alpha 2)
- ZNF638 (zinc finger protein 638)
- ERC1 (ELKS/RAB6-interacting/CAST family member 1)
- DOCK1 (dedicator of cytokinesis 1)
- RERE (arginine-glutamic acid dipeptide repeats)
- BICD1 (BICD cargo adaptor 1)
- TIAM1 (TIAM Rac1 associated GEF 1)
- PMEPA1 (prostate transmembrane protein, androgen induced 1)
- RBM39 (RNA binding motif protein 39)
- SPRED2 (sprouty related EVH1 domain containing 2)
- SYNE2 (spectrin repeat containing nuclear envelope protein 2)
- LARP4B (La ribonucleoprotein 4B)
- SRGAP1 (SLIT-ROBO Rho GTPase activating protein 1)
- R3HDM2 (R3H domain containing 2)
- GPATCH8 (G-patch domain containing 8)
- EGFR (epidermal growth factor receptor)
- TRIP12 (thyroid hormone receptor interactor 12)
- TRIO (trio Rho guanine nucleotide exchange factor)
- ERRFI1 (ERBB receptor feedback inhibitor 1)
- ARMH4 (armadillo like helical domain containing 4)
- PDLIM5 (PDZ and LIM domain 5)

Gene list: Erlotinib_NCI-H23
Erlotinib perturbation in NCI-H23 cell line (Tahoe Therapeutics)
